Silenced gene: ATP5PF
Species: Homo sapiens
Database: CM4AI KOLF21J CRISPRi Gene Perturbation Atlas, Harmonizome

Up-regulated genes (266):
OR13G1, TMEM150B, ZDHHC24, NTN5, ZNRF3, HSPB6, PRR15L, PPARGC1A, CRYAB, GJA4, TMEM191C, PEBP4, ZNF688, CLEC19A, NLRP10, UTP18, SPOCD1, CCR3, MSANTD1, PCDHGA12, GNGT2, HTR6, KLHL15, SPEF2, PRF1,
POPDC2, TECRL, LYSMD1, RAP1GAP, C11orf52, LOC124903233, LMAN2L, DRD1, C3orf49, FAM156A, UPK3B, VPS8, MRO, CD53, EMILIN1, GYS2, TMED1, UBA5, UBE3C, PRPF40B, ARHGEF37, ADAMTSL2, DYNLT2B, ABCA9, BNC1,
NOS2, PTPN11, SEMA6C, SIM1, ITK, EVPL, PPP1R42, LETMD1, NPNT, THEM6, NFATC2, ADAM21, ATP5MGL, PDZD9, DSG3, OR10A6, CPSF3, CCDC74B, RNF227, PIRT, PLA2G4C, PGAM5, GLYATL1B, GJD3, PIM1,
CATSPERD, GABRR3, PCDHA13, EIF2S3, LMO1, CSPG4, SLC16A13, LEF1, TMPRSS11E, STMND1, C11orf96, ABCG5, RNF112, IDI2, GATA1, SLC6A20, ADH4, MSMP, ZNF285, WFDC1, MFAP4, ZNF583, SLC5A7, KDM5A, ASIC4,
IL17C, DPM2, TBC1D4, BEST1, RAD9B, GFRA4, ADGRE3, WNT5A, PGM5, SMIM41, TMIGD3, ACAN, ATXN7L2, MUC6, TMPRSS11F, HUS1B, PRKRIP1, CREG2, FBXO40, TMEM88, KPNA7, C2CD4D, MUSK, TPRX1, ATOH7,
CHL1, STK24, ETNPPL, PNMA5, MST1R, VPS37D, ESPNL, CSGALNACT1, CYP4Z1, MYL11, CFAP144, GATA6, ABO, SLC5A4, PSD2, ELAC2, TMEM106B, CIMIP4, SPRYD3, C17orf114, KLHL1, PTCH2, DMBT1, LGALS4, SYNGR4,
PARP9, IRGM, ROPN1B, SLC2A9, GPRC6A, PTGER4, KLHL6, ISLR, GPR157, OR2A42, SPX, ZBED6, LRRC24, HHEX, KCNJ11, EPHA3, ALKBH8, CHRNB4, KLRF1, PSPC1, PITX2, BAZ2A, GFI1B, ADNP, CXCR2,
TP53TG5, SLC3A2, TCL1A, PCDHB4, IL32, FBXO15, UPK1B, CCDC13, SYCP1, OR9Q1, PPIAL4G, CDCP1, STK25, ALDH8A1, PRDM7, CD48, FTL, CCDC91, CHN2, PTPRR, CFHR3, KCNE2, KCNJ12, COLEC10, ZSCAN16,
GJC3, ZFP57, DDX47, CD248, ST8SIA4, SPMIP2, HCLS1, APBB1IP, LYPD6B, MEIOB, LOC124902436, SNAP91, SNX5, PLAAT3, NOXRED1, OR7C1, INHBA, PDYN, BCKDHB, HORMAD2, KLHDC8A, RNF222, SMPD3, CCDC38, RNF212B,
CCDC141, SESN2, GARIN5B, MUSTN1, BRINP1, TGM7, SNAP25, DNAAF8, NPFFR1, JAML, TM6SF2, LDLRAD2, SLC37A2, TAS1R1, NR1D2, FBXO4, VCX3B, PARVG, CA7, CCDC78, OVOL3, ACR, CD93, DHH, ISG20L2,
DYDC1, BCL6B, GLRB, SDS, CRACDL, ECE2, ARL5C, PGBDF, FAM90A1, STRIT1, LYSMD2, ANG, PRRT1B, MTMR11, C4orf51, ZNF699
